Gene set: Atm knockout mouse GSE23116 sample 1903
Species: Mus musculus
Database: Enrichr library Gene Perturbations from GEO
Study: GSE23116
Set type: genes differentially expressed after knockdown, knockout, mutation or overexpression of the named gene
Resource: http://www.ncbi.nlm.nih.gov/geo/

Up-regulated or higher (301):
H2-DMb1, Gm37896, Oas1a, Mcpt4, Rprml, Acod1, Chi3l1, Zcchc12, Frem2, Hoxd13, Rbfox1, 4930562F07Rik, Scarf1, Col22a1, Lrrtm3, Prnd, Aqp5, Trbv13-2, Ttc9, Pou3f1, Cfap263, Kcna5, C730027H18Rik, Fam3b, Tnn,
Adam8, Lhx5, Nptx1, Oas1b, Gsta1, Hapln1, Cnmd, Bglap, Csf2, Retnla, Gstt4, Rgs13, Osbpl3, Arc, Ptpre, Rgs5, Oasl1, 4833415N18Rik, Rassf9, Gm8579, Hsh2d, Esm1, Myh3, LOC629091, Mcpt8,
Gpr68, Tslp, Htr5b, Colec10, Oas3, Kdf1, Epyc, Sostdc1, Gchfr, Sim2, Ccl20, Ltf, Duox1, Acox2, Sct, Prkg2, Akr1c18, Or6c2, Ano1, Cdsn, Crct1, 4930578I06Rik, Pdcd1, Myct1, Spp1,
Pgcka1, Sorcs3, Ifnb1, Jag2, Gal3st1, Pcp4l1, Caln1, Six2, Spint1, Cxcr6, Phex, Oas1d, Tex101, Entpd3, Mcpt1, Gh, Kcnj5, Dmrta2, Fgf5, Acan, Trim30a, Fosl1, T2, Tnfsf10, Fam181b,
Kcnip4, Myom3, Hdgfl1, Col10a1, Spib, Nod2, Mmp10, Tmprss5, Oas1f, Gsc, Rspo2, Dgkg, Tnfsf18, Trim30d, Dio3, Erg, Il13ra2, Slco1a5, Gzmn, Lhx9, Acp7, Ptpn22, Ifi213, Chrna1, Nrn1,
C230098O21Rik, Otor, P2rx6, Ucma, C630043F03Rik, Gpd1, Apln, Cyp2a5, Oas1g, Gm4117, Lhx2, Zfp640, Chst7, Nefl, Arhgap22, Il21, 4930515G13Rik, Or5p76, Cxcl3, Shisal2b, Adamts8, Mx1, Dusp2, Inmt, Dnase1l3,
4930449I24Rik, Galnt14, Comp, Slc35f1, Dusp26, Irf7, 5830428M24Rik, Lgals7, Catsperg1, Sp110, Plek2, Rap1gap2, Fetub, Gata3, Clrn1, Hrc, Usp17la, Rbp4, Slc1a1, Nmu, Bst1, Batf2, Grem1, Prg4, Grb7,
Adamdec1, Or8b43, Or14j8, 1700011L22Rik, Tuba8, Stmn2, Adamts3, Cstdc2, Trim69, Angptl7, Tbx4, Scn2b, Wdr95, Pax7, Cx3cl1, Ushbp1, Ccdc121, Loxl3, Scx, Abcb4, H2-Q8, Dlx6, Phf11a, Foxa2, Slitrk6,
Pax3, Slc6a12, Hormad2, Cxcl11, Apoc4, Alx1, Pla2g2e, Myog, Cpa4, 3830403N18Rik, Pappa2, Slco4a1, Rhbdl2, Cytl1, Msx1, Dmp1, Gsdmc3, Gata2, Serinc2, Gckr, Ccl5, Nkx2-9, BC051142, F5, Coch,
Thbs4, Ccdc198, Barx1, Enpp1, U90926, Slc17a6, Nrgn, Cxcl9, Uchl1, Phf11d, Lrrtm1, Gm10030, Krtap1-5, C2cd4a, Kcnk1, Gm4827, D630039A03Rik, Evi2a, Cables1, Dtx1, Matn3, Ca6, Wif1, Drc12, Sowahd,
Speer6-ps1, Ifi44l, Atp12a, Nlrc5, Deup1, Nkx6-2, Areg, Il1rl1, Tmem179, Chn1, Sox8, Slitrk5, Aoc1, 1700014B07Rik, Cav3, Serpinb2, Pkp1, Masp1, Bglap3, Or14j5, D630023F18Rik, Wfdc3, Cavin4, Trim50, Lmo1,
Dach1, Crym, Tfap2c, Tnfsf8, Pls1, Cxcl13, Rgs6, 4930444F02Rik, Stxbp6, Pitx1, Ppef1, Sp140l1, Tnni3k, Egr4, Dlx2, Gsta2, Nepn, Prss12, Hoxa13, Tex19.1, Tgtp1, Rsad2, Sucnr1, Vmn1r81, Vwa2,
9330188P03Rik

Down-regulated or lower (299):
1600029I14Rik, 1700007J24Rik, 2610001A08Rik, 4930448F12Rik, 5031426D15Rik, 6230414M07Rik, 6330415B21Rik, 9130022E09, A130042O14RIK, A1cf, A330008L17Rik, A330106F07Rik, Abcc9, Acadm, Ace2, Ackr1, Adamts15, Adgre1, Adh4, AF251705, Agtr1b, Agtr2, Aif1, Akr1c21, Angptl1,
Ano9, Apol7c, Arhgap25, Arhgap9, Arl11, Asb9, Bnc1, Atm, B230206L23Rik, B4galnt2, BC048671, Bcl11b, Bcl2a1b, Brinp3, Btk, C1qa, C1qb, C1qc, C1qtnf7, C3ar1, Ccl12, Ccl3, Ccl4, Ccl6, Ccr5,
Ccr7, Cd14, Cd300e, Cd300lf, Cd46, Cd52, Cd72, Cd84, Cdh1, Cdh5, Cdkn1c, Ces4a, Cfd, Cidec, Ckm, Clca1, Clca2, Cldn11, Clec1a, Clec3b, Clec4b1, Clec4d, Clec4n, Csmd2os, Ctla2a,
Ctla2b, Ctss, Cx3cr1, Cygb, Cyp4b1, D4Ertd681e, Des, Dlk1, Dmrt2, Dnai2, Dock2, Dppa1, E030026E10Rik, E330037M01Rik, Ear1, Ear10, Ear3, Ear7, Ebi3, Egfl6, Eif2s3y, Emx2, En1, Fam110c, Fcer1g,
Fcgr1, Fcgr2b, Fcgr3, Fcrl2, Fermt3, Fmo4, Folr2, Fpr1, Gab2, Gatm, Gbgt1, Gjb6, Gjc2, Gm13986, Gm15498, Gm16367, Gm16499, Gm16527, Gm5084, Gm5478, Gm9895, Gml, Gml2, Gpbar1, Gpr88,
Gpsm3, Grem2, Haao, Hcar1, Hcls1, Hk3, Hoxc8, Hoxd1, Hsd11b2, Htra4, Igfbp6, Igkv4-55, Il12b, Il31ra, Inpp5d, Irf8, Irx1, Irx2, Kcnh6, Kcnj8, Kcnu1, Kera, Kif26a, Kit, Krt90,
Laptm5, Ldb2, Lhx8, Lilrb4a, Lpl, Lpxn, Lrfn2, Lyl1, Lyve1, Lyz1, Lyz2, Mcoln2, Mixl1, Mpz, Ms4a6b, Ms4a6d, Ms4a7, Msln, Msr1, Mup3, Mup4, Mup5, Mup8, Myl2, Myo1f,
Myo1g, Nat3, Ncf1, Ncf2, Ncf4, Nckap1l, Nkain4, Nkx2-1, Npy1r, Nrg4, Nrros, Nxnl2, Nxph1, Olr1, Or10h1b, Or10j3, Or13a28, Or1ad6, Or2ak7, Or2c1, Or4a72, Or4g16, Or52ab7, Or5ac21, Or5b24,
Or5m10b, Or5p55, Or6aa1, Or7g32, Or8g4, Or8k21, Or8k23, Or9q1, Otx2, P2ry10, Pah, Papln, Pcsk9, Pdc, Pgm5, Pik3cg, Pilrb1, Pirb, Plac1, Pld4, Pldi, Pln, Ccn3, Pmch, Pom121l2,
Ppcdc, Prl3a1, Prokr1, Ptgds, Ptger2, Ptk6, Ptn, Pth, Qprt, Rac2, Ranbp3l, Rcvrn, Rdh1, Reg1, Reg3a, Reg3b, Reg3g, Ren2, Rgs1, Rpl39l, Sash3, Cd36, Sectm1a, Sema5a, Serpina1d,
Serpind1, Sfrp1, Siglec1, Slc13a4, Slc15a3, Mup1, Slc47a1, Slc6a13, Slitrk1, Speer4b, Speer9-ps1, Spesp1, Spink8, Sptssb, Sst, Stab1, Syt13, Syt14, Sytl5, T, Taar2, Tas1r2, Tas2r102, Tbccd1, Tcf23,
Tie1, Tlr7, Tmeff2, Tnfaip8l2, Tnfsf14, Tnxb, Lcp1, Trem2, Tril, Trim10, Twist2, Tyr, Tyrobp, Unc45b, Unc93a, Vav1, Vax2, Vegfd, Vmn1r49, Vmn2r89, Vtn, Wdfy4, Wnt6, Wt1
